# Genes Down-Regulated In Expression In Forebrain Of 4 Wk SCA1 Spinocerebellar Ataxia 1 Mice GSE2867

Organism: Mus musculus
Source: Enrichr library HDSigDB Mouse 2021
Set type: gene signatures collected for Huntington's disease research
Resource: https://www.hdinhd.org/

Genes (264):
Abcd2, Acad11, Adcy9, Adora1, Agfg1, Aimp1, Alcam, Ankrd33b, Apc, Arc, Arhgap5, Arpp19, Arpp21, Atp2b2, Atrx, Avpi1, Bdnf, Bhlhe40, Bmp1, Brinp1, Btbd10, Btf3l4, Bzw1, Cacna1a, Cacna2d1,
Camk2g, Camk4, Camkk2, Cap2, Cask, Catsperz, Cbl, Ccdc88a, Cckbr, Ccn2, Ccnh, Ccnt2, Cdadc1, Cdh11, Chn1, Chst11, Cited4, Coch, Col19a1, Cops2, Coro1a, Cpd, Cpeb4, Crim1, Csmd1,
Csnk2a1, Cux1, Cxcl14, Dbp, Dck, Dclk1, Dcx, Ddhd1, Ddit4l, Ddx6, Dek, Dgkz, Dhx30, Dio2, Dipk2a, Dnajc2, Dnajc21, Dnm1l, Doc2a, Dusp1, Dusp14, Egr2, Eif3a, Elavl1, Emsy,
Enc1, Epb41l1, Epha4, Epm2aip1, Epop, Ergic2, Far1, Fbxl3, Fbxo33, Fbxw7, Fdft1, Fgfr1op2, Fhod3, Fmod, Frmd6, Fut8, Fut9, Gabra1, Gabrb2, Gabrb3, Gabrd, Gad1, Gdpd5, Gfra2, Gmfb,
Gp1bb, Gprc5b, Gpt2, Gria3, Gucy1a1, Hif1a, Hipk3, Hmgcr, Hnrnpa3, Hnrnpll, Homer1, Hs2st1, Hsp90b1, Id2, Igfbp4, Igfbp5, Igfbp6, Incenp, Itgav, Itgb5, Itih5, Itpka, Itpr1, Jdp2, Kalrn,
Kcnb1, Kcnma1, Kcnq5, Kctd1, Kdm5a, Kif1c, Kif5c, Klf10, Kpna1, Lamp5, Lancl2, Lasp1, Lin7b, Lingo1, Lpgat1, Lpl, Lrrc4, Macir, Magi2, Malat1, Map2, Map3k5, Mapk6, Marcksl1, Mast3,
Med1, Mgll, Midn, Msh6, Myh6, Myh7, Myl4, Myo5a, Naa15, Napa, Nectin3, Nefm, Net1, Neto1, Nfix, Ngef, Nlk, Npc1, Nphp3, Npnt, Nptxr, Nr2c2, Nr4a1, Nrcam, Nrg3,
Numb, Olfm1, Oxr1, Papola, Parm1, Pcmtd1, Pde7a, Pdzrn3, Pex3, Pfkfb2, Phactr1, Pi4ka, Plcb1, Plxnd1, Ppargc1a, Ppp1r7, Pradc1, Psip1, Ptgs2, Ptn, Ptprf, R3hdm1, Rab3c, Rab40b, Rabep1,
Rasd2, Rasgrp1, Rasl10a, Rbm39, Rbm5, Rcan2, Rexo4, Rgs4, Rgs8, Rims2, Rin1, Rpia, Rspo1, Rsrc2, Ryr2, S100a6, Sacs, Scn1a, Sema4a, Sema7a, Senp2, Slc12a2, Smc6, Smyd2, Sowaha,
Speg, Srf, Stard8, Strbp, Syncrip, Syne1, Syne2, Syt1, Tab2, Tanc1, Tbce, Tbl1x, Tfrc, Tmem109, Tnfrsf25, Tnnc1, Tnnt2, Tpp2, Tpr, Trim37, Trpc3, Ttc13, Ttc14, Ttc3, Ttl,
Tyro3, Ube2v2, Uhmk1, Uqcrc2, Usp2, Usp9x, Vip, Wnk1, Zbtb16, Zdhhc14, Zfpm1, Zfyve21, Zmym5, Zmynd8

Study: GSE2867
